Silenced gene: MCUR1
Species: Homo sapiens
Database: CM4AI KOLF21J CRISPRi Gene Perturbation Atlas, Harmonizome

Up-regulated genes (239):
ALOX12B, ANKS4B, APBB1IP, ATM, ATP4B, AVP, AZGP1, BHLHE40, BMP8B, BOLL, BTNL9, C15orf61, C1orf167, C8G, C9orf57, CA1, CACNG1, CBLIF, CCL17, CCL25, CCL5, CCN6, CD19, CD3E, CELA2A,
CFAP299, CIMIP4, CLCNKA, CLEC20A, CLEC7A, CMPK2, CNTF, CNTN2, COL17A1, COX7A1, CREB3L1, CRYBB3, CUL5, CWC25, CXCL14, CYP27B1, CYP2A6, DDX4, DEFB135, DERPC, DES, DHRS3, DIRAS2, DLL4, DMRTC1B,
DNA2, DNAH6, DOK3, DSPP, DUSP8, EBF4, ELAVL4, ELOVL3, FAM186A, FBN3, FBXO36, FCGR2A, FGD2, FGF6, GABRD, GCOM1, GJB4, GJB5, GLI2, GLP2R, GMFG, GNG7, GNGT1, GOLGA8Q, GPR151,
GPR35, GPR37L1, GPR75, GPR83, GPR85, GRHL3, GRIN1, GRM5, H2AC1, H2BC1, H3C3, H4C14, HBEGF, HNRNPM, HRCT1, HRH4, HTR6, HUS1B, ICA1L, IGSF22, IHO1, INHA, INTS5, IRF2, ISM2,
ITGAM, ITIH2, ITPRIP, KCNAB1, KCNH7, KIAA1958, KLF8, KLHDC3, KLHL35, LANCL3, LHX6, LIMS2, LMNTD1, LOC124902436, LPA, LRRC34, LRRD1, LY6G6C, MAD1L1, MAMLD1, MATCAP2, MBOAT4, MEP1B, METAP1, MLLT10,
MMP12, MROH5, MUSK, MYADML2, MYEOV, MYF6, MYO9B, NANOGNB, NAPSA, NEU4, NIM1K, NKX3-1, NOTUM, NOX3, NPNT, NR1I3, NTPCR, NTRK1, OBSCN, OC90, ODAPH, OPALIN, OPRL1, OR13A1, OR14A2,
OR2AG2, OR5V1, ORC6, PABIR1, PAQR7, PARP3, PAX7, PCDHGA9, PCNP, PDE6C, PGA5, PIEZO2, PIP4P2, PLA2G12B, PNPLA1, POLR3A, PYDC5, RAET1G, RAMP3, RAPSN, RASAL3, RBM4, RFPL2, RHOXF2, RMI1,
ROR1, RP1L1, RSPH3, RSPH6A, SEL1L2, SGCA, SH2D1A, SH2D1B, SLC2A7, SLC46A3, SLC6A1, SLC6A3, SLC7A4, SLCO2B1, SNX20, SOHLH1, SPAG6, SPAG8, SPATA46, SPMIP9, SUZ12, TAF13, TAP2, TAS2R40, TCERG1L,
TESPA1, TEX13B, TFEC, TGM6, THRA, THSD8, TLR1, TMC8, TMEM132D, TMEM225B, TMEM229A, TMEM250, TMEM40, TMEM52B, TNFRSF13C, TRPM2, TUBA4B, TUBG2, UBXN8, UNC45B, UPK3A, UROC1, VCX3B, VWA7, VXN,
WFDC10A, WFDC6, WFDC9, WFIKKN2, WNK4, WNT16, WNT3A, XAF1, XPC, ZAN, ZNF324B, ZNF563, ZNF831, ZNF99
